# Cisplatin-1.17 mg/kg in Saline-Rat-Spleen-0.25d

Organism: Rattus norvegicus
Source: Enrichr library DrugMatrix
Set type: genes differentially expressed in rat or human cells and tissues after a compound
Resource: https://ntp.niehs.nih.gov/drugmatrix/

Up-regulated or higher (279):
Abcb10, Abcc1, Acadvl, Acp5, Acta2, Adgre5, Adora3, Ahdc1, Akap8l, Aldh3a2, Arap1, Arfgef1, Arhgap27, Arhgap45, Arhgdib, Arhgef7, Arid1b, Arpc1b, Asxl1, Atp2b1, Atp5mc1, Baat, Bach1, Banf1, Bcap31,
Bloc1s2, Btg2, C1h11orf98, C1qa, C1qb, C1qc, C20h6orf136, Capn15, Cavin1, Cblb, Ccl5, Ccng1, Ccnt2, Cd37, Cd48, Cd53, Cd63, Cd74, Cd8b, Cfl1, Chd3, Chst10, Clcn1, Clec4a3, Clic2,
Clic5, Clu, Cnp, Cnpy3, Cops9, Cotl1, Cox14, Cox5a, Cox7a2l, Creld2, Ctdsp1, Ctse, Ctss, Ctsz, Cxcl10, Cxcl12, Cxxc5, Degs1, Dennd4b, Dmac1, Dnpep, Dock8, Dohh, Dot1l, Dusp2,
Dusp7, Dyrk2, Eif3g, Eva1b, Ewsr1, Fam111a, Fbl, Fbxw11, Fcgr3a, Fcmr, Fermt3, Fmnl1, Fnbp4, Foxn3, Fth1, Gga3, Ghdc, Glcci1, Glod5, Glyr1, Gngt2, Gpnmb, Gpsm3, Gsta2, Hal,
Hcfc1r1, Hck, Higd2a, Hip1, Hmbs, Hmga2, Hmox1, Hnrnpf, Il16, Il2rb, Il2rg, Inhbe, Inpp5b, Itgb2, Katnbl1, Khk, Larp4b, Lck, Lgals3bp, Limd2, LOC100910973, LOC286991, LOC366772, LOC498277, LOC641523,
Lrp1, Lsm14a, Lsp1, Ltbp4, Ly86, Lyz2, Maf, Mag, Map3k12, Mast3, Mau2, Mbd3, Med1, Med15, Mgat3, Mgp, Mknk1, Mmp2, Mpnd, Mrps16, Msl2, Mxd4, Myh9, Myo1g, Myo9b,
Nap1l4, Ndufs7, Ngdn, Nisch, Nlgn2, Nop53, Nptxr, Npy, Nrep, Nubp1, Ostf1, Oxa1l, Pabir1, Papss1, Pbx2, Pcmtd2, Pcsk7, Pgk1, Pgls, Pip4k2a, Pkd2, Pkib, Plac8, Pld2, Pnpla2,
Pnrc2, Pola2, Popdc2, Ppdpf, Ppp1ca, Ppp1cc, Ppp2cb, Ppp4r3a, Prdx1, Prex1, Prg2, Prkd2, Prpf38b, Prph, Prpsap2, Prr14, Psenen, Psma1, Psma2, Psmb9, Psmd3, Psme2, Ptpn11, Ptpn18, Pts,
Pycard, Rab11b, Rab21, Rab29, Rab8b, Rad23b, Rai14, Rapsn, Rarres2, Rasa3, Rassf5, Rere, RGD1561181, Rhog, Rnf10, Rpl10, Rpl10a, Rpl29, Rpl6, Rpp30, Rps17, Rps3a, Rps5, Rps7-ps20, RT1-Da,
Runx1, S100a4, S100a9, Scn4a, Sdhb, Septin1, Septin9, Serp1, Serpini2, Sft2d1, Sh3bgrl3, Slc25a3, Slc45a3, Slk, Slpi, Slu7, Smg1, Smim14, Snw1, Son, Srrm2, Srsf11, Stk38, Strn4, Swi5,
Syk, Sypl1, Syvn1, Tacr1, Tagln, Tagln2, Tbc1d14, Tbca, Tln1, Tmed10, Tmem176a, Tnfsf12, Tns1, Tob2, Tsc22d4, Tsen34, Ttyh3, Ube2b, Ube2g1, Ubr4, Uimc1, Unc93b1, Uqcrh, Vcam1, Vps36,
Vps51, Vsir, Zfp638, Znrf1

Down-regulated or lower (321):
Slc40a1, LOC682398, Gclm, Nup155, Rack1, Tmpo, Eif4e, Nxt1, Mpst, Cenpt, Gpha2, Snrpb, Mrfap1, Cd1d1, Derl1, Cbfb, Cd36, Rps20, Ddx6, Hmgn1, Adss2, Eif5b-ps1, Rsl1d1, Cd44, Ran,
Gabarap, Minpp1, Cyp2c6, Nap1l1, Fancd2, Pon2, Tubb4b, Slc7a12, Ppp2r5c, Txnip, Psmb3, Ppp1cb, Asic3, Dnajc9, Jak3, Csde1, Sptbn1, Tmcc2, Shisa5, Pacsin2, Klc1, Tbpl1, Sub1, Vps25, Rrp7a,
Vdr, Hspe1, Cib1, G0s2, Ptpn6, Sert1, Mpp1, Sod1, Memo1, Faap24, Tardbp, Pop7, Alas2, Tuba1b, Nifk, Ptgds, Pecr, Selenoh, Hspa8, Med25, Spon2, Clpx, Tmed2, Nedd4, Ywhah,
Sap30bp, G3bp2, Atp6v1a, Psma5, Tmem256, Pnp, Htra1, Rps6, Uba2, Polr2g, Skap2, Alad, Snx5, Vdac3, Lcp1, Smox, Ggh, Glul, Brox, Yrdc, Fech, Tnf, Fam98a, Actl6a, Itm2c,
Vdac2, Tent2, Ube2v2, Lbr, Hnrnpm, Pilrb2l2, Zfp36l2, Serbp1, Gmfg, Nup210, Emb, Bola1, Urod, Phb2, Cdkn2c, Pgap6, Arf5, Fcgrt, Iars1, C1qbp, Mcm4, Mrps5, Gemin2, Cnot10, Gle1,
Acaa2, Marcks, Lig1, Taf11, Tubb5, Selenow, Hmgb2, Sparc, Npc2, Ldha, Tmed9, Tfrc, Atp5mc2, Cast, Irf2bpl, Gins1, P4hb, Rbm17, Npm1, Tpt1, Cdc25b, Clk4, Xpo1, Bnip3l, Bin1,
Rbm10, Guk1, Mrpl28, Timm21, Rrm1, Smad4, Ubl3, Hdac1, Bcas2, R3hdm1, Fads1, Ndufa5, Resf1, Zmat2, Sf3b2, Egln1, Pcna, Hemgn, LOC685020, C17h6orf62-ps1, Btf3, Alox15, Acyp1, Rpl39, Sirt7,
Gsr, Nedd8, Ldhal1, H1f0, Traf3ip3, Anp32e, Trappc2, Psme1, Prc1, Lrba, Vps72, Ciao2b, Fen1, Ankrd13c, Amfr, Ap2m1, Stmn1, Araf, Abhd8, Mki67, Ppa1, Tfdp1, Top1, Paqr6, Rpl32,
Ppie, Nsa2, Cdv3l1, Ckap5, Selenof, Paics, Adamtsl4, Spop, Fbxo7, Ptpn7, Txn1, Cops4, Xpo7, Cisd1, Calm3, H2ax, Ptpa, Ubr7, Fbh1, Rps19, Fcna, Ivns1abp, LOC100912041, Slc16a1, Ca2,
Ciapin1, Slc20a2, Rps15, Uso1, Tfam, Atp6ap2, Psmc1, Eef1g, Abi3bp, Hprt1, Atg12, Lamp1, Nsun2, Tyrobp, Rps11, Lage3, Tmed7, Bnip2, Racgap1, Crlf3, Cnot8, Hnrnpk, Arl8b, Rpl23, Mybl2,
Eef1b2, Wdr13, Cdca8, Rpl12, Acd, Otud4, Ankrd10, RGD1563521, Rsad2, Fundc1, Tcp1, Psmc2, Tmem14c, Cdc50a, Ptcd3, Kcna2, Kti12, Pck2, Hnrnpa1, Ola1, Pum3, Smad5, Rab6a, Ucp2, Cul3,
Mta2, Gata1, Psme4, Prdx2, Rita1, Gpbp1, Eif5, Creg1, Dek, Slc7a1, Chordc1, Fam174a, Kel, Csrp1, Rnf187, Pik3cd, Sbk1, Cdk1, Kifc1, Supt16h, Shmt2, Mmp14, Gripap1, Anapc2, Haus4,
C9h2orf69, Grn, Prps1, Tmem50a, Psmd6, Tprg1l, Bpgm, Mtarc2, Eif2s1, Eif4a1, Itpa, Flna, Mkrn1, Pdia4, Gdi2, Psmd9, Bckdhb, Ube2f, Hspa5, Zup1, Srsf5
